Set: AE-39-DG66_10uM (part 2 of 2)
Species: Homo sapiens
Database: Harmonizome dataset NIBR DRUG-seq U2OS MoA Box Gene Expression Profiles
Description: Dose=10uM, (E)-3-[4-[[2-(5-fluoro-1H-indol-3-yl)ethylamino]methyl]phenyl]-N-hydroxyprop-2-enamide, Histone Deacetylase (HDAC) Inhibitors targeting HDAC9, HDAC5, HDAC7, HDAC8, HDAC11, HDAC10 (Novartis, 11035592)
Link: https://pubchem.ncbi.nlm.nih.gov/compound/11035592
Set type: drug perturbation
Association: gene-drug perturbation associations by differential expression of gene following drug perturbation
Measurement: gene expression by RNA-seq

Decreased expression, continued:
YDJC, WSB2, PLK2, ACTR1A, VPS72, PRELID1, CENPN, SLC39A1, PPP1R13L, CPNE2, ADD1, SDHAF2, PAPSS2, CDKN2C, LAPTM4B, CNOT7, NBDY, ACTN1, SLC61A1, CCT4, TPM4, CDK2AP1, CTSL, EMP3, USP5,
CBX5, SERPINB6, RPS27L, OLFML3, MSL3, PCLAF, FXYD6-FXYD2, PTGES3, SLC39A10, OGFOD3, STRA6, TRIO, SRSF3, CFH, NCF2, MAGEA3, SVIP, SMYD2, ID1, MAGEA4, ANAPC7, MRPL9, COPZ1, MTHFD2, PXMP2,
OXCT1, COTL1, ATP5PB, AVEN, CCT6A, MMP2, MEPCE, SFMBT1, OST4, HAX1, DMKN, KIRREL1, UCK2, PRMT2, APOBEC3B, B4GALT2, PRRC2B, CALB2, SRSF9, EWSR1, BCAT1, LASP1, CHST3, PPIA, CCT3,
PIGW, CARM1, UBE2J1, PPIL1, MRPS7, NDUFB2, FST, SRPX, CHCHD1, RIMKLB, CMPK1, CHCHD5, CCDC50, MELK, UFC1, HMGB1, FLOT1, PSMB2, NT5C, AP5M1, SNX17, LETM2, LANCL2, PFDN2, MRFAP1,
KRT10, LSM4, TIMM13, C5orf46, ACAA2, MARCKSL1, HRCT1, UBE2V1, MCM6, RBBP8, KCMF1, LAYN, MAP3K7CL, TNNT1, TNS3, PFN2, POLE4, TMEM268, UGP2, PTBP1, MAP1B, POLE3, NDUFS3, FAM171A1, GLO1,
ATP5MF, BEST1, ECH1, SUV39H1, CFL2, ARPC2, CDA, SERTAD4, PHF23, DHRS4, ACTR3, TRIP10, HOXC11, COX8A, PPRC1, PON2, MYL2, FAM120A, ARFGAP2, KHDRBS1, ABCC3, DCTD, CDH13, FBXO7, SRSF7,
RCC2, MISP, IFRD2, SMCO4, TMEM45A, EDIL3, YAP1, CCNB1, IRF2BP2, CAMK2N1, GLI2, LTAP1, DDX54, SIPA1L1, HMGN4, DCTN2, PRAME, FADS2, CIRBP, TTL, TSEN15, DENR, SOAT1, ZBED11, PSMC3,
RBBP4, TAF9, FTH1, DNPEP, APOLD1, PCBP1, HTATIP2, YME1L1, PGRMC2, EIF2S2, DNAJB12, PEA15, TGM2, ZNF404, NDUFA9, CS, CTPS1, MED24, PATZ1, NADK, SDC2, PYCR1, HSPBP1, EIF3J, POMZP3,
P4HTM, DMAC2, DYSF, PPT1, MRPS18B, CMSS1, CLMB, MAGED4B, PDCD2, ARMCX2, LRP10, STRN4, NDUFS5, TAGLN2, GABARAP, SMAD3, RNPEP, COPS6, RAI14, SLC25A13, VAMP8, NIPSNAP3A, NR2F6, GBE1, BAX,
MTHFD1, GSTM4, DPH5, TSPAN6, IQSEC2, DNAJA1, TMEM98, UBE2R2, NELFCD, DDB2, SSU72, RNASE12, PSMG2, TK2, NCS1, ATP5MC1, CTSZ, COMMD3-BMI1, PAGE2B, MXRA8, PPP1CB, PTGFRN, LOX, RHOBTB1, BAIAP2L1,
CHCHD2, SETD7, RUVBL1, UBAP2L, BLMH, DAZAP1, ARHGAP11A, MRPL20, ZNF219, SUGCT, IRS1, ARPC3, MATR3, PLPP4, NME6, FTL, RCOR3, QSER1, KIF4A, ZCCHC3, POGK, CRMP1, IFITM2, ZFP36L1, CUEDC2,
MAGEA8, TOP2A, MED28, MKI67, TRIB3, DDX6, PPP4C, STMP1, LINC02762, ITPRIPL2, MTHFD2L, MYD88, DEDD, GUF1, MRPS35, MYC, SPCS2, FGF1, BORCS7, SORBS3, MAF1, NADK2, ISCU, RXYLT1, LRP12,
SRP19, BMP4, XPO1, FLII, ANXA7, HNRNPU, ELOVL6, TMEM18, RNASEH1, HSPD1, CLIP4, MED12, GTF2IRD1, U2SURP, ASXL1, KRT18, LARP1, DPYSL3, BEX2, KNSTRN, TRIOBP, ALDH18A1, CRTC3, SNX3, MRPL15,
PSMD8, FAM219B, HOXB3, RPL22L1, SET, PSMC5, MBLAC1, FOXF2, PTRHD1, FOXM1, GNPAT, ARF3, DPEP3, COPA, PSMB8, ALPK2, ARPP19, VSTM1, RNASE3, PTAR1, FKBP1A, PTPMT1, DAXX, ATP5MC2, CYB561A3,
TBL1XR1, PRNP, BMP5, MRPL33, KRT7, UGDH, IGF1R, OCIAD1, WDR13, ZYX, DEK, TLK2, HNRNPH3, LCTL, TPD52, PLEKHO1, OLA1, EPC1, LTBP3, IPO4, AK5, DHX15, TMEM254, PCIF1, ACOT9,
DNAJC5, RUNX2, CBX3, COPS2, LYPD1, SLC12A7, NFYC, DYNLRB1, WWC2, STARD3NL, ZXDB, MYH9, RBM10, NOP10, BUB3, PBRM1, SHMT2, SPAG5, SRP14, U2AF2, OCIAD2, MYL12B, SF3B3, PHLDB2, INPPL1,
TM4SF1, CTNNAL1, RXRA, SOAT2, IPO5, PAIP1, GABPB1, HOXA11, PCBD2, P3H3, MRPL48, CHURC1, LIF, WIZ, EPDR1, LIMK2, POTEF, TOE1, SMIM19, LDHB, IL31RA, ALDH9A1, ITPA, PFKM, HNRNPA1,
SPATS2, ST6GALNAC5, CREBBP, RFLNB, CYB5A, FKBP3, RAB27A, SLC6A9, WWC1, HNRNPAB, APH1A, PHGDH, CUTA, MRC2, EBPL, MYBL2, GLS2, JADE2, CMAS, SNRNP27, CTBP1, RABL3, RPN2, UQCC2, DAZAP2,
DNAJC15, ARLN, ALPL, APOBEC3C, ENOSF1, TLN1, CFLAR, PAICS, PPP2R5C, EIF4B, HIRIP3, RRP36, PTS, MANEAL, CDCA3, CALD1, MZT1, C12orf75, KRT34, EMB, NXT1, BAG2, NRM, MMP14, NREP,
SLC7A8, CEBPG, LYRM4, GTF2H1, EFR3A, MAGEC1, RBMS1, NHP2, TP53, CUL1, HSBP1, FARS2, GPM6A, MFAP5, TGFBI, FBLIM1, S100PBP, ITM2B, CENPH, LAMTOR5, KMT5B, LTBR, HMGB3, BPTF, CISD2,
DCP1B, CCNG1, GRID1, TCF7L1, PLAGL1, RUNX1, SERBP1, PSMD7, NR2F2, TMPRSS4, ELAVL1, JPT2, TAPBP, TFG, PCNX4, TIMM9, ITGAV, XRN2, LSM14A, TGM1, MED16, NDUFA10, URI1, PSMD14, RAB1B,
VBP1, ATP6V0E1, COPS4, GPN1, TP53I3, METTL4, PKIB, TMEM14C, CTDSP2, PTGES2, CDC42EP1, CAPZB, KDELR1, CDH2, RTL8A, STK11IP, PRRX2, KRT8, MCM5, RFTN1, RBM15B, HSPB8, GNG4, MAPKAP1, PPP4R1,
AP1S1, PLEKHG3, DMAC1, ZNF704, FADD, PKP4, KIFC3, SGCB, AIFM2, WDR33, MRPL32, PIGC, CAMK1, RCC1, ASPH, NDUFA6, MRPL47, CC2D2A, GSDMD, ICMT, AKR1B1, GAR1, HNRNPR, BACE2, MRPL19,
BLOC1S6, MLH1, ZRANB2, NFKB1, KCTD14, ILF2, NDUFAF6, MAGEA12, TCF12, DCHS2, TMEM147, BTF3L4, FKBP9, DBN1, IGFBP7, B9D2, UBE2K, AOX1, MANBAL, ALKBH4, TP53I11, IL7R, NDUFS6, SNX12, SMYD5,
ARPC5, CDK5RAP2, TUSC1, EXOSC7, NCKAP1, YLPM1, SLC20A1, TIAL1, PTK2, SNRPB, ADSL, ARF5, NDUFS4, PKN1, XBP1, GSTK1, ITM2C, ZKSCAN2, PAGE2, EPB41L3, ANO6, MCM7, IKBKE, MDFIC, TMEM230,
SLC5A6, TSPAN4, KCNK1, ANXA3, CHD1L, TBC1D9B, BTN2A1, NDUFS2, C5orf15, GLRX, DHRS4L2, WDR18, BRIX1, UBE2Q2, TCEAL4, NRG1, HMGA2, CCDC97, PNMA6A, RPE, LAMA5, PRMT6, NPRL3, PRKRA, GNAI3,
SENP6, TFCP2, CIAO2A, ORAI2, SNX7, RBM12, SRFBP1, CCNY, CD70, ZNF618, MAP3K6, CEBPD, ACBD6, MSL1, LMNB1, KPNA2, TBC1D5, MAP3K20, NIPBL, KLHL42, GATB, CACNB3, TEAD2, PCOLCE, FOXS1,
SP100, EIF5, DNAJC8, TACC3, CUL7, NTPCR, AP3S1, SLC35E2B, MCCC2, SSR2, GSTZ1, PCBP2, MRAS, MED6, COX20, TMEM200C, CAPRIN1, MRPL3, PYURF, SNRPA1, TTYH3, SERF1A, CTNND1, FBN2, TMEM258,
CCNA2, POLR2G, GPR87, SHOC1, CCNI, GPBP1, B4GALNT1, ERBIN, INPP4B, NPPB, CASP4, JPH3, NOP58, NSD1, NACA, IPO11, ABHD4, PIGX, WNT5A, PDLIM7, HOXC6, ST13, CZIB, CHURC1-FNTB, NIPSNAP2,
MYH10, TRIM5, SEPTIN2, ZC3H7B, EIF2AK2, RRM1, GLRX3, DAAM2, FZD2, CXCL14, ATP5F1E, NTAN1, CUL4A, DTD1, QKI, DHRSX, PRC1, NOL12, MAP4, PARP12, MRPL14, PDCD5, HUNK, PLXNB1, YBX1,
NUP107, SIX5, INO80, RFC3, VPS35L, S100A3, ZNF689, ATF7IP, CAP1, GNL3L, SETD2, DDX39B, TMEM80, CYTL1, MGST1, TLCD3A, FBXO22, RAB31, FXN, DDIT4, EGFLAM, SLC4A2, RBMS3, HDAC2, DHX35,
LSM5, CRIM1, RCN1, THAP12, GNG12, PHF5A, PRR5L, PHLDB1, TXN2, PSMA4, NTM, NUDT15, KATNAL1, HPS4, SPAG7, FAM114A1, MLLT6, C11orf58, UBE2E2, MTUS1, ZDHHC2, MGME1, C1orf216, ST20-MTHFS, TTC31,
UNKL, TAOK1, TRIAP1, PBK, COL4A2, VPS28, WDFY3, HOXB7, EPS8L2, HNRNPF, MRPL52, DCBLD2, OGFRL1, FAXC, SLC25A5, PDGFRB, GPX7, MOB3B, WDR41, RNASEH2B, SSH3, ANTXR1, PYM1, BIN1, DARS2,
CUX1, ZFR, GSK3A, NF1, PAPOLA, SMIM20, SLC35D2, USF2, ETAA1, USP21, ATG10, HNRNPDL, LLPH, TBC1D1, GID8, HUWE1, ATG5, PPP2R1A, ADAR, PBX3, RAVER2, TLR4, NMT1, WDR1, RAP2B,
BAZ2B, GXYLT2, FUBP1, MESD, SLC2A4RG, TRPC4AP, FAT1, CHAMP1, COL4A1, C8orf58, PEX13, TMPO, CNBP, PSMC4, FMC1-LUC7L2, HP1BP3, NCK2, PLCB2, CENPA, SH3BP1, C12orf57, PRDX3, VEGFB, RBMS2, MAZ,
MRPL58, MAPK12, WFDC3, CTF1, MOB1A, MYO10, HINT3, PSMA7, WNT6, MMD, TMED9, SEPTIN11, ATL3, TXNRD3, HR, PLCXD1, CAMK2D, CANX, AJUBA, SMIM44, HSPA9, TPM2, SNW1, ZBED3, MTMR2,
LRRC37B, IFNGR2, GPC6, SARS2, C1QBP, CNIH4, DEPDC1, GLMP, RTL8B, CCT2, INCENP, NAE1, AP3B1, MPDU1, CBX1, BANF1, SENP3, PCNX1, TRIR, ACTG1, SF3A3, SRPRA, ZNF428, AHNAK, TMEM109,
TMBIM1, HNRNPM, LSM3, SRSF1, ATP5F1A, TBL1X, LZTS2, ATP5MGL, SYNGR3, HEBP1, PTMS, GAREM2, DHRS11, S100A4, SNRPA, AP2B1, DHX9, MBNL1, DUSP16, MRPS14, FGF13, NIT2, EIF2B5, TRAPPC10, CDCA4,
CDCA8, BNC2, EHBP1, RBPMS2, TNRC18, MAGEA1, PSMD1, CCT7, WBP11, CTDSPL, ST7L, ITPR3, TRIM28, TSLIG3B, PARP14, TOR3A, LUC7L2, TBCB, RNF141, CENPO, WDR77, ADCY8, RNF115, SCMH1, MRPL44,
MRPL35, PDE4A, PRCP, TOMM5, ALDH16A1, PRKCSH, DNAJC7, NDUFB4, ERBB2, RPL21, ZNF827, PER3, FNTA, CENPL, GCFC2, PLEKHJ1, ADH5, ADAM9, CPSF2, NAT10, PGM5, STAT6, SGCE, MAB21L4, TPX2,
NCAPH, SMARCA1, PCNA, ITGA3, ILDR2, PRKDC, CA12, METTL1, OPA3, ARSI, ANKRD2, MED4, TMEM167A, TRIM21, RAB43, NASP, SIVA1, DCK, GLI3, WARS2, INHBA, TLCD4, SHISA9, CKAP5, C19orf33,
F2R, ADORA2B, DIS3L, WWP2, EIF5AL1, CPSF6, CLTA, ATXN10, PPP1R11, RBM39, DCTN6, PRICKLE2, EIF4H, TRA2A, NUBP2, HIF1A, ZC3H11A, DMTN, MSRB3, GAS6, MRPS10, ANAPC13, UCKL1, RUSC1, HNRNPA0,
PSMA2, MMP23B, PDAP1, CD99, CYBRD1, BUB1B, COPS5, FIBCD1, FLRT2, COL8A1, GTF2IRD2B, CCDC12, TOMM34, CARD16, ARPC4-TTLL3, EEF1A1, HTR1D, MRPL51, CD2AP, WLS, PLS3, ARID1B, ELF4, ANKRD44, SRSF8,
KIAA1671, TNIP1, LIMCH1, MUC12, LSP1, WTAP, AP2M1, PLPP1, MEX3A, TNNC1, LAMTOR1, DGUOK, PLAC9, ADA, FIZ1, UBQLN2, PTPN9, PPP1CC, COPZ2, MPRIP, PARK7, SLC25A15, POLR1B, ZMIZ1, RABL6,
PATL1, PTGR1, TBC1D22A, EMC4, FBXO9, USP24, CPA5, PHF10, FLOT2, RECK, SENP1, NUAK1, GTPBP6, SS18, SAA2, SLC25A37, TIMM23, SEM1, SPRYD4, IAH1, PA2G4, EMC1, MTLN, SLC25A26, TRIM22,
SAMD4A, MYCBP2, PSME3, UXT, EXOSC1, NT5C2, GNAL, CRACR2A, DTX3, SMIM7, RHBDD3, KIF15, TENM2, RAB33B, GPR176, SAAL1, DDX3X, NME3, RAD21, SLTM, C5orf24, MLLT11, ITGB3BP, DLG5, PALLD,
ATG3, DLGAP5, TACR1, FTSJ1, NOL4L, STK16, PSMG4, FAF1, LRRN1, PKIG, SACK1H, ALPP, ECI1, SNX6, ACTL6A, HOXA10, TSHZ3, CENPU, PLXNB2, OSTC, KIF11, FIGN, RWDD1, USP7, DIAPH3,
WWC3, MCUB, SPINDOC, CCDC62, PRDM11, BMPR2, NACC1, DKC1, PRKD1, ECHDC1, NOB1, COL12A1, NR1H2, JDP2, FBXO11, AASDHPPT, TOPBP1, TSPAN17, SEMA6B, RPN1, MCMBP, MAGOHB, TAX1BP3, AZIN1, LAMTOR4,
PAFAH1B1, SELENOF, MMADHC, TMX2, CPNE1, MYO1B, UCP2, RUFY1, PLAU, DPF2, COMMD3, EIF4EBP1, AK4, SLFN12, ZFAND3, MRPL45, SYTL3, CNOT1, EPB41L2, GPC1, AKT3, DDX46, SYCP2, FPGS, NACA2,
RPS6KA3, PDE7A, PRPF8, CCNJL, XPOT, EI24, GP6, MEAF6, GJA1, MAPK6, EIF2D, C1D, LMNB2, AFG3L2, POLR1A, CNOT11, UBE2Q1, PMEPA1, CD276, VGLL4, SNTB2, SAE1, CLASP1, POLR2M, FTO,
PRTFDC1, TSPAN14, SLC39A14, MIEN1, SYNC, ZFP64, PHAX, RBM5, WNK1, PSAT1, GNG11, NPC2, TOMM40L, HOXC9, CAMTA1, FKBP10, TMEM14B, ADGRG1, RPP25L, NRF1, KLHL12, SEC14L2, SUPT16H, TIMM17B, CPPED1,
HAUS1, DTD2, MYL6, QTRT1, ARF1, RPF2, PDGFC, MTG1, CCN3, CNRIP1, CSTB, GSTA4, ZNF280D, PLSCR3, DEXI, DENND1A, DIPK1B, CYB561, PIANP, DERA, NANOS3, IVNS1ABP, BEND7, ZNF326, FXYD5,
DTWD1, NUDT2, PTBP2, ZHX2, WEE1, MRTO4, FOXN3, SUMO4, WDR82, VAPA, FUNDC2, S100A6, ARHGAP24, PPA1, COA4, FKBP4, AEBP1, RBBP7, ANKRD11, GLP2R, SPEG, UQCRQ, GSG1, POLR3E, ACVR2B,
DPP3, PLK1, ENC1, CTDSP1, TRIM37, TMEM65, RHEB, CTNNA1, SSC4D, POLD3, CSNK2B, PARVB, ATP1B1, DOCK2, SLC25A24, DYNLT1, SEC61B, KXD1, EMSY, PKN3, UPF3B, HAT1, POLDIP3, FUNDC1, PSPC1,
CEP192, POM121, STRBP, PRKACB, PDS5B, RBM8A, IFI16, SLC3A2, ATXN7L2, GPR107, KAT7, HSPA8, PLSCR1, B9D1, SALL2, CDC42EP3, PRXL2C, SERPINB8, EMG1, SORD, DNAJC25-GNG10, TPBG, NEDD4, UBAP1, GART,
MGAT5B, IMMT, RAMP2, SIAH1, PHETA2, SDF4, ASAH2, MYO5A, DNAJC19, TMED1, SLC35A4, RIPOR2, IDE, CDC27, FBXO2, PPP2R2A, MORF4L2, POMGNT1, ZDHHC13, OVCA2, DAB2, POLA2, ARPIN-AP3S2, DPYSL2, NCOA6,
KLHL5, ADRA1B, RBM48, ZDHHC20, JADE1, SH3GLB1, FBXO8, PTPN14, GPC4, TRIM56, ELP3, UBE2V2, WAC, RARG, NDUFC1, ZNF771, INTS14, TCF7L2, PCBP4, RANGRF, RRAS2, HSPH1, ADAMTS12, LIMD1, ABI3,
PODNL1, PPP2R2D, CISD3, MGRN1, SLC35F2, PRPF40B, FBXL3, NDUFAB1, EDARADD, FEN1, ZBED5, DPEP2, ASF1A, DESI2, MCUR1, CDV3, MYO1E, SLK, INTS10, METTL3, CEP55, TWIST2, SYNGAP1, TPD52L1, PPIH,
PANK4, ESYT1, REEP3, ZNF638, NEK10, SH3BGRL, EIF3E, HPS1, TMA16, FAM168B, NUP205, EBI3, RIN3, PRAF2, PBDC1, CHI3L2, TRIM7, PDIA3, RERG, GMFB, COX7A2, SEPTIN7, SRSF2, RASL10B, NME1,
ASPSCR1, SVBP, STEAP2, GLIPR1, KLHL13, PFKFB2, XIAP, PCNP, ZNF395, KIAA0232, DNMT3A, DCTPP1, ZFYVE19, HACD3, ZNF451, SOS1, UCHL5, ITGBL1, ZNF608, MRPL11, PACS1, ARHGEF17, PDE10A, TRIM38, SDHD,
PRPF3, NOTCH3, USP25, ITGB4, GPNMB, RIOX2, SMAD1, UHRF1, TMEM126B, LEPROT, CAV2, BECN1, BMP1, JPH4, TMEM106B, FURIN, DSCAM, SNRPE, EMC10, TRAM1, LRMDA, CHPT1, IER3IP1, ABCC4, TOP2B,
GTF3C3, NDC1, RIPOR1, LTV1, MAP4K5, MFAP3L, VTI1B, ESPL1, GLIS2, NDUFAF3, RNF144A, ZBTB47, PGAM5, NDUFA7, NUP85, SERP1, TMEM248, SELENON, SLC25A3, SND1, SOCS6, KIF18A, CCDC167, UNK, UBA2,
ABR, POMT1, TMBIM4, PSMA3, ARAF, SPRED1, SAMD1, RNF10, FGF21, GMPR2, TOR1A, MUC1, ENO1, DERPC, ALYREF, DRC8, KIRREL3, LYPLA1, MRPS34, RAPGEF1, ZNF260, SLC1A3, TRIM8, SOCS4, SPTBN1,
TNPO1, CREB1, NAV1, RCHY1, PXYLP1, LSM12, MAIP1, POLE2, TM7SF3, DCBLD1, ACTR2, RBSN, PTP4A2, PIK3C3, SARNP, BAZ1B, PPIC, ADGRL2, IGF2BP2, MYCBP, PLPP3, GSPT1, ZNF444, KRT33B, HMG20A,
NUP155, PHPT1, PARD3, GTF2A2, CCDC90B, DPY19L1, UBE2D4, ZNHIT3, ATL2, KBTBD4, CDK14, ARHGAP21, EFNB3, CUL5, USP40, SHLD2, YWHAH, MPHOSPH6, SLC35B1, CFAP58, C1orf122, LRIG3, POM121C, TAB2, EPC2,
ZNF518B, NEK7, CDKN1B, NDC80, SPC24, XXYLT1, NFIX, MED22, NUDCD2, SYT17, GINS1, DHRS1, C4orf46, ZMYND11, ATP5F1C, TMEM39A, ASIC1, ZDHHC4, DNMT1, FBXW4, TOR4A, ZC3H15, TBKBP1, C8orf33, ERAL1,
SH3D19, PRKCQ, PEX2, PRKCE, NPEPPS, SYNGR1, HYLS1, NOG, ASPM, RIC8A, HRK, RTF2, EIF3D, CLCF1, CIZ1, RACGAP1, ERO1A, VPS50, SNRPD2
